# nfe2l2 2383093 whole skin gof mouse gpl1261 gse35160

Organism: Mus musculus
Source: Enrichr library TF-LOF Expression from GEO
Set type: genes differentially expressed after knockdown, knockout, mutation or overexpression of the named gene
Resource: http://www.ncbi.nlm.nih.gov/geo/

Up-regulated or higher (99):
- 1700084F23Rik (RIKEN cDNA 1700084F23 gene)
- 3222402N08Rik (RIKEN cDNA 3222402N08 gene)
- 9130221J17Rik (RIKEN cDNA 9130221J17 gene)
- Abcc1 (ATP-binding cassette, sub-family C member 1)
- Abcc3 (ATP-binding cassette, sub-family C member 3)
- Abcc4 (ATP-binding cassette, sub-family C member 4)
- Abhd4 (abhydrolase domain containing 4)
- Acox2 (acyl-Coenzyme A oxidase 2, branched chain)
- Akr1b8 (aldo-keto reductase family 1, member B8)
- Aldh3a1 (aldehyde dehydrogenase family 3, subfamily A1)
- Anxa7 (annexin A7)
- Blvrb (biliverdin reductase B)
- C2cd2 (C2 calcium-dependent domain containing 2)
- Cbr1 (carbonyl reductase 1)
- Cbr3 (carbonyl reductase 3)
- Cdkn2b (cyclin dependent kinase inhibitor 2B)
- Cds2 (CDP-diacylglycerol synthase 2)
- Chpf2 (chondroitin polymerizing factor 2)
- Clca2 (chloride channel accessory 2)
- Cracdl (capping protein inhibiting regulator of actin like)
- Crb1 (crumbs family member 1, photoreceptor morphogenesis associated)
- Cyp4f39 (cytochrome P450, family 4, subfamily f, polypeptide 39)
- Dnajc18 (DnaJ heat shock protein family (Hsp40) member C18)
- Elavl2 (ELAV like RNA binding protein 2)
- Entpd5 (ectonucleoside triphosphate diphosphohydrolase 5)
- Ephx1 (epoxide hydrolase 1, microsomal)
- Esd (esterase D/formylglutathione hydrolase)
- Fbxo2 (F-box protein 2)
- G6pd2 (glucose-6-phosphate dehydrogenase 2)
- G6pdx (glucose-6-phosphate dehydrogenase X-linked)
- Gabarapl1 (GABA type A receptor associated protein like 1)
- Gclc (glutamate-cysteine ligase, catalytic subunit)
- Gipc2 (GIPC PDZ domain containing family, member 2)
- Gm17586 (predicted gene, 17586)
- Gm4117 (predicted gene 4117)
- Gpi1 (glucose-6-phosphate isomerase 1)
- Gprin2 (G protein regulated inducer of neurite outgrowth 2)
- Gpx2 (glutathione peroxidase 2)
- Gss (glutathione synthetase)
- Gsta13 (glutathione S-transferase alpha 13)
- Gsta3 (glutathione S-transferase, alpha 3)
- Gsta4 (glutathione S-transferase, alpha 4)
- Gstm1 (glutathione S-transferase, mu 1)
- Gstm3 (glutathione S-transferase, mu 3)
- Gstm6 (glutathione S-transferase, mu 6)
- Gsto1 (glutathione S-transferase omega 1)
- Gstp1 (glutathione S-transferase, pi 1)
- H2-D1 (histocompatibility 2, D region locus 1)
- Heatr1 (HEAT repeat containing 1)
- Hk1 (hexokinase 1)
- Hk3 (hexokinase 3)
- Htatip2 (HIV-1 Tat interactive protein 2)
- Dap (death-associated protein)
- Id4 (inhibitor of DNA binding 4)
- Kdm5c (lysine demethylase 5C)
- Kplce (KPRP N-terminal and LCE C-terminal like protein)
- Krt75 (keratin 75)
- Krt78 (keratin 78)
- Ldhd (lactate dehydrogenase D)
- Lhx2 (LIM homeobox protein 2)
- Lrp8 (low density lipoprotein receptor-related protein 8, apolipoprotein e receptor)
- Lyg2 (lysozyme G-like 2)
- Mcm3 (minichromosome maintenance complex component 3)
- Mgst2 (microsomal glutathione S-transferase 2)
- Msrb3 (methionine sulfoxide reductase B3)
- Nqo1 (NAD(P)H dehydrogenase, quinone 1)
- Nyx (nyctalopin)
- Oser1 (oxidative stress responsive serine rich 1)
- Pafah2 (platelet-activating factor acetylhydrolase 2)
- Pef1 (penta-EF hand domain containing 1)
- Pgd (phosphogluconate dehydrogenase)
- Pgm2 (phosphoglucomutase 2)
- Pir (pirin)
- Pou3f2 (POU domain, class 3, transcription factor 2)
- Prdx1 (peroxiredoxin 1)
- Ptgr1 (prostaglandin reductase 1)
- Rab15 (RAB15, member RAS oncogene family)
- Rgs2 (regulator of G-protein signaling 2)
- Slc1a4 (solute carrier family 1 (glutamate/neutral amino acid transporter), member 4)
- Slc48a1 (solute carrier family 48 (heme transporter), member 1)
- Slc6a9 (solute carrier family 6 (neurotransmitter transporter, glycine), member 9)
- Smim10l1 (small integral membrane protein 10 like 1)
- Snhg11 (small nucleolar RNA host gene 11)
- Sprr2h (small proline-rich protein 2H)
- Sqor (sulfide quinone oxidoreductase)
- Srxn1 (sulfiredoxin 1 homolog (S. cerevisiae))
- Syngr2 (synaptogyrin 2)
- Taldo1 (transaldolase 1)
- Me1 (malic enzyme 1, NADP(+)-dependent, cytosolic)
- Tedc2 (tubulin epsilon and delta complex 2)
- Tkt (transketolase)
- Tmem151b (transmembrane protein 151B)
- Trim14 (tripartite motif-containing 14)
- Tspan17 (tetraspanin 17)
- Ttbk1 (tau tubulin kinase 1)
- Txnrd1 (thioredoxin reductase 1)
- Ugt1a1 (UDP glucuronosyltransferase 1 family, polypeptide A1)
- Wfdc5 (WAP four-disulfide core domain 5)
- Zwint (ZW10 interactor)

Study: GSE35160
